BRD-K17549032
Homo sapiens, Harmonizome dataset LINCS L1000 CMAP Chemical Perturbation Consensus Signatures

Set type: small molecule perturbation
Association: gene-small molecule associations by differential expression of gene following small molecule perturbation
Measurement: gene expression by L1000 assay

Increased expression (177):
ABHD4, ZNF529, PTPRR, LRRC31, PLA2G7, GUCY2C, ACTMAP, SERF2, ENGASE, ATP10B, UGT2B17, PPIP5K1, NARF, ATP5MC2, SLC7A11, LINS1, SLC25A21, MEP1A, ANKZF1, COX4I1, PARP16, CMTM6, MXD3, USP3, TMEM144,
FASTK, SCCPDH, RALGPS1, SPR, KNTC1, CDKN1B, DCTN2, PLCL2, DMXL2, SRP14, HNF4G, ERC2, CD80, ZNF107, RUFY2, PIK3C2B, MIA3, TPP1, CNTLN, FKBP15, CTSA, SIAH1, OAZ1, TMEM50A, HBP1,
PCBD1, ZKSCAN4, BBS7, ZNF286A, NHEJ1, WDR45B, MANBA, NCAPG2, KDM3A, ATP5PD, DNPEP, CAND2, ETFA, HSPBAP1, GPLD1, COMMD4, ENPP2, FRYL, HAPLN1, ZNF212, PIAS1, UQCR11, CERS6, CLN3, TMEM59,
CENPM, PITX2, HMGCL, BCL9, ASCC1, CDH12, PPCS, SIRT6, APBB3, FAABTP, IKBKG, GNS, HOXC6, DPP8, TIAM2, NAP1L3, PHIP, UAP1L1, PRND, GPR137B, SPINK4, CNTRL, NKTR, ZNF682, TRIM36,
SNAP23, SLC8B1, ADAMTS20, HNRNPA1, BTN1A1, CEP152, ZNF14, ZDHHC17, OR1A1, CDC25C, OR12D3, CYP3A5, CADPS, CNNM2, CLGN, ZNF446, TUBGCP5, ZBTB25, ORC1, SERINC5, CIITA, HPSE, NAA11, CNOT2, HDAC1,
KCNA4, SUMO4, UBE2B, H2AC25, C14orf93, RNF7, TNFRSF11A, ZSCAN31, CYLC1, NDUFA6, KIF18A, MAGEA1, TM2D3, ZNF770, EFNA3, CLIC2, DNAJC22, SNCG, CLEC2B, RAB40B, GUSB, ORMDL2, ADGRE1, SLC30A10, NAT2,
MTUS2, VPS13C, RNFT2, GK3, POLR1HASP, CARHSP1, CASP5, ZNF83, MC2R, TSHB, KLF8, STARD5, SGSH, PLAG1, CEP70, OIP5, MOBP, TMBIM4, IRAK4, CALML4, MTHFSD, MAGEL2, POF1B, UQCRB, GDPD2,
SNX13, PASK

Decreased expression (195):
CCNA2, FOS, EPHA2, TACSTD2, SRF, LIF, HES1, TWNK, IER3, EGR1, G0S2, KRT5, ALDH1A3, PUM3, LTBP1, CLCF1, NOP16, DYNLL1, NXN, ZPR1, SDC4, MMP7, TNC, MYL9, B4GALT5,
GEM, GTPBP4, SGK1, WDR3, CCN2, PPAN, TIMP3, BYSL, TOP1, KLF1, TGFA, NOC3L, CSTA, VCAM1, CLUH, EHD1, C7, SLC4A1, HAS2, ITGB2, GPR87, SFN, AHSP, IER2, GRWD1,
CSRP1, ALAS2, DEXI, DPH2, PLAU, DUSP5, URB2, KRT6B, GFI1B, PALLD, SLC14A1, GADD45B, KRT23, FERMT2, ANGPT1, SERPINF1, MYC, CNN1, NACC2, ACTG2, PXDC1, FOSL1, RHAG, COTL1, TPM1,
RIPK4, PTRH2, HBD, MYLK, TAGLN, PPP4R1, CCL21, TNFRSF12A, TTC27, GLS, WWC2, GATA1, NOLC1, PICALM, INHBA, ADAMTS8, FXYD6, JAG1, IKZF4, PAK1IP1, SYNCRIP, MGP, CST6, TMEM121, EPB42,
GALNT14, CSF2, ELK3, FGF14, CXCL8, URB1, SDC1, DCBLD2, MMP8, PDCD11, MPIG6B, FBLN5, BICC1, HAMP, IL1B, FJX1, CDC42EP2, ACTN1, ITGA8, C11orf24, SYNE1, BCL7B, TNFRSF13B, DUSP7, TRIB1,
DIMT1, NABP1, TRMT1, KRT6A, MALT1, FGFBP1, FZD8, SPRR3, SPRR1B, DDX31, GLRA2, MAP2K3, AMOTL2, S100A8, FST, HPD, DDX47, PLAT, ST3GAL6, PDGFA, ABCE1, WDR1, HGF, SERPINE2, ICAM4,
LMOD1, ISG20L2, CDCP1, GALE, DUOX1, S100A9, ZNHIT6, FHL3, ANXA3, VEGFC, OGFRL1, SNAI1, SMURF2, GAST, TPSAB1, WDR43, ACKR1, FOSB, GJB3, MAK16, NFKBIE, NOP2, ALOX5AP, KCNJ16, SLC1A6,
GNAT1, ICAM1, HDAC2, RNF121, C1QTNF1, KRT13, SRPX, TTC9, BARX1, SLC25A32, CCL2, AKAP12, GPX3, INAVA, RAB35, GABRP, EIF3B, BPI, LHFPL6, MYH11
